Organism: Homo sapiens
Source: Harmonizome dataset LINCS L1000 CMAP Chemical Perturbation Consensus Signatures
Set type: small molecule perturbation
Association: gene-small molecule associations by differential expression of gene following small molecule perturbation
Measurement: gene expression by L1000 assay

Increased expression (225):
ITGB1, PARN, MAL, NKX3-1, LYPD3, PDS5B, TACSTD2, PGGHG, SPON2, DIRAS2, COL4A1, FN1, FOLH1B, KLK3, SV2B, TENM1, FOXF2, GABRG2, RIT2, RAI14, COL6A3, INHBA, CLDN4, UFM1, KCNAB1,
TPM1, AP1AR, TBC1D9, HES1, EDNRA, SLC6A1, KLK2, CDH10, ACP3, MAGEA12, PTPRG, BMPR1B, COL3A1, S100P, TMEM268, CRISPLD2, NAMPT, VEGFA, BMP5, NXN, URB1, PLXDC1, OSBPL10, COL5A2, CD247,
LGI1, GRM1, MAGEA1, TASP1, LOXL2, BTBD8, MAP2K4, RBFOX1, GADD45A, NID2, CAMTA1, ACTR3, SLC25A13, SSX1, DYNC1I1, RPH3A, MGMT, SMAD7, COL6A2, RFPL1S, SLC22A4, ARHGAP6, RCBTB2, FAT4, CHN2,
TLE2, PDE4D, KAZN, SPOCK3, COL1A2, GAS2, NUAK1, PPFIA2, PCDH7, NCBP3, ACTR3B, KIF5C, MCF2, FXYD3, FSTL1, MAGEA3, NOTCH3, CDK8, ADAM22, SNAP91, STK38L, EIF4E, BLTP3B, SIN3B, GRSF1,
PDLIM5, CA10, ITGA1, PIGB, SH3TC1, NEFH, ZNF239, ARFIP1, GABRA1, ADGRA3, FGF14, ZAP70, FRZB, GRM5, CDH18, DDX18, SMTN, SGCD, NCKAP1, PSMB9, KLF12, ANKRD34C, BRIX1, RFC3, PTPRD,
NEK11, MED4, CAPRIN2, SCN1A, CCDC92, GPATCH2, PYGM, MTIF2, LEF1, GBP1, SLC25A15, LILRP2, AAK1, ATP2A1, TPD52, CD8A, PLK2, PAK1IP1, RRP15, PTGES, DDX47, CYP2D7, COL5A1, FOXF1, ZNF280D,
SNAPC5, ENTPD1, KLRF1, COCH, STEAP1, NR1I3, SEMA3E, PRR5, PSMB7, MANSC1, CCP110, DLG2, FHIT, PHF11, DIMT1, OBI1, LRPPRC, GABRA4, SLC12A5, TGFBI, POLR1E, PPP4R3B, FZD10, GRM8, PRKD1,
FKBP9, TMEM35A, SH3GL2, CSTA, SYNGR1, ERBB3, ZNF415, ARAP2, GRK4, POPDC2, SFMBT1, TPTE, TGFB2, UBL3, TNFRSF21, UGGT2, ULK2, TGIF1, APOBEC3A, MSMB, SDC1, SRPK2, SLC1A6, IL1RN, SLC14A1,
NELL1, ZNF702P, NALF1, PCNX4, TBC1D19, SULF1, ARB2A, TKTL1, CACNA1A, CPLANE1, AFDN-DT, RPIA, ZFYVE16, PMM2, GALE, PPEF1, LDLRAD4, SUPV3L1, ECM2, GDF9, COL13A1, LILRA1, TRPC3, DCC, MINDY3

Decreased expression (237):
IL3RA, MMP28, CRYGB, CCDC71, ACACB, POLG, IL6R, SCAMP2, BLTP2, STAP2, SUMO1, ZNF286A, PEX2, ZNF646, RDH5, SFXN3, TBC1D2B, RASA4, JAM2, INKA2, CDK12, WIPF2, PLCXD1, FLAD1, KLK1,
VAV1, POU5F1B, PLTP, DLST, CLN8, CELA2B, PIK3C2B, NOCT, INSL5, VPS4A, PNPLA2, CFAP70, DDB1, GIT1, PTPRS, KCNJ5, SLC67A1-AS, ARID3B, LRCH4, ABCD4, WAS, LRRC36, PSMD3, FABP2, MAP1LC3C,
MAP2K5, GPRIN2, CTSG, PRTN3, MED1, RAB14, TSPAN3, TUT1, ELANE, PPIP5K1, PHF21A, CYP4F12, RETSAT, MNMIP1, CASC3, MS4A12, SUGP1, GPBP1L1, LYVE1, IGSF9B, MYB, TMEM164, ADCYAP1R1, TTC23, CHD4,
OLIG2, TNFRSF13B, NPLOC4, ADTRP, TAF1, USP39, INPP5B, PLA2G1B, RPS13, PARD6A, TASL, PSKH1, SLC15A2, ACAD10, ZNF224, STIP1, VRTN, SLC25A28, PSMC4, SIRT6, RNF114, MAX, GFM1, ZFHX2, ASIC4,
STARD3, B4GAT1, TNXB, NOS2, AQP8, IFIH1, METTL25B, KCNK10, PRRC1, NDUFV1, ABCA3, PLPPR3, POF1B, UBE2Q1, ATG16L1, CIDEC, SERPINB13, TRIM25, PTPN6, SLC17A5, MORN1, ZG16, POU5F1P3, U2AF1, SLC67A1,
FLRT1, GFI1, CST3, MCOLN3, RPS6KB2, MOGAT2, DHX38, BBC3, NUP133, ADCY8, TPH1, UBN1, RPLP0, CHRNA10, POLH, FLT3, OR3A3, IL17RA, EXOC6B, FAM222B, FOXO4, OXTR, LILRB5, ERG28, USH1C,
ACIN1, TLX2, CA2, GCG, NASP, TSLIG3A, AIFM1, RPS6KA2, AQP1, SOX3, PYY, AKR1A1, DOK4, OAZ2, OR1F1, ARL2BP, TPP1, ADH1B, HMX1, GORASP2, SEMA6D, WDR37, DNAJA4, SNRNP70, NHERF1,
TOMM40, AZU1, BTNL8, HLX, RPS27, CLDN8, GP1BA, PPP6R3, SUPT5H, PNMT, RTN3, CCNF, GOLPH3L, HRH2, RAB11FIP1, MEF2D, CCL13, KMT2D, CPNE1, GBE1, UNC119B, CD2BP2, AMH, AHSA1, VEZT,
SYK, BICRA, EXD3, PPP6R1, RPL28, MLEC, ACAT1, FAM153A, ZNF205, PNLIPRP2, MYL7, ATG13, DCXR, CHST5, TMED9, HECTD3, TSHZ2, PI4KB, PHLPP2, MLXIP, KIFC1, FOLR2, CXXC1, TEX2, PAFAH1B2,
MASP1, LRRFIP2, RPL13, CBFA2T3, ATP6V0E2, TBX19, ATP2B4, TYK2, ATP6V1B2, HOXA3, NIPAL2, RHAG

Gene set: BRD-K67998155
